Gene set: CPC006 A673 6H-manumycin a-10.0
Species: Homo sapiens
Database: Enrichr library LINCS L1000 Chem Pert
Set type: genes differentially expressed after treatment with a drug or compound
Resource: https://clue.io/

Up-regulated or higher (96):
- BSPRY (B-box and SPRY domain containing)
- CEP76 (centrosomal protein 76)
- ZNF84 (zinc finger protein 84)
- DICER1 (dicer 1, ribonuclease III)
- ZNF586 (zinc finger protein 586)
- ALDOB (aldolase, fructose-bisphosphate B)
- OGFOD1 (2-oxoglutarate and iron dependent oxygenase domain containing 1)
- MIA2 (MIA SH3 domain ER export factor 2)
- PTPN12 (protein tyrosine phosphatase non-receptor type 12)
- CYP1A2 (cytochrome P450 family 1 subfamily A member 2)
- DTL (denticleless E3 ubiquitin protein ligase adapter)
- ERGIC3 (ERGIC and golgi 3)
- BAG4 (BAG cochaperone 4)
- TDP2 (tyrosyl-DNA phosphodiesterase 2)
- ZNF839 (zinc finger protein 839)
- OLFML2B (olfactomedin like 2B)
- ABCA1 (ATP binding cassette subfamily A member 1)
- ZNRF4 (zinc and ring finger 4)
- INF2 (inverted formin 2)
- AMT (aminomethyltransferase)
- LSM5 (LSM5 homolog, U6 small nuclear RNA and mRNA degradation associated)
- DPM2 (dolichyl-phosphate mannosyltransferase subunit 2, regulatory)
- HNRNPH2 (heterogeneous nuclear ribonucleoprotein H2)
- SYNGR3 (synaptogyrin 3)
- RGS9 (regulator of G protein signaling 9)
- CASKIN2 (CASK interacting protein 2)
- C11orf71 (chromosome 11 open reading frame 71)
- CACNA1I (calcium voltage-gated channel subunit alpha1 I)
- PEX1 (peroxisomal biogenesis factor 1)
- MPC2 (mitochondrial pyruvate carrier 2)
- ENSA (endosulfine alpha)
- ATP5PF (ATP synthase peripheral stalk subunit F6)
- CD80 (CD80 molecule)
- IL13RA1 (interleukin 13 receptor subunit alpha 1)
- DTNA (dystrobrevin alpha)
- DMD (dystrophin)
- PPIA (peptidylprolyl isomerase A)
- CSGALNACT2 (chondroitin sulfate N-acetylgalactosaminyltransferase 2)
- ANKRD12 (ankyrin repeat domain 12)
- MAPK1IP1L (mitogen-activated protein kinase 1 interacting protein 1 like)
- C2CD5 (C2 calcium dependent domain containing 5)
- NREP (neuronal regeneration related protein)
- TGM2 (transglutaminase 2)
- CLU (clusterin)
- PKP3 (plakophilin 3)
- DDX4 (DEAD-box helicase 4)
- MAPKBP1 (mitogen-activated protein kinase binding protein 1)
- DEXI (Dexi homolog)
- CUL4B (cullin 4B)
- AMZ2 (archaelysin family metallopeptidase 2)
- PRKX (protein kinase cAMP-dependent X-linked catalytic subunit)
- AASS (aminoadipate-semialdehyde synthase)
- ZZEF1 (zinc finger ZZ-type and EF-hand domain containing 1)
- ING1 (inhibitor of growth family member 1)
- ERLIN1 (ER lipid raft associated 1)
- BTNL2 (butyrophilin like 2)
- TMEM258 (transmembrane protein 258)
- H2BC8 (H2B clustered histone 8)
- FH (fumarate hydratase)
- HOXD9 (homeobox D9)
- HAVCR1 (hepatitis A virus cellular receptor 1)
- TLR5 (toll like receptor 5)
- CAPRIN1 (cell cycle associated protein 1)
- CD81 (CD81 molecule)
- IDH2 (isocitrate dehydrogenase (NADP(+)) 2)
- NRIP3 (nuclear receptor interacting protein 3)
- ABAT (4-aminobutyrate aminotransferase)
- C5 (complement C5)
- POLR1HASP (POLR1H antisense, pseudogene)
- PTK2B (protein tyrosine kinase 2 beta)
- EML3 (EMAP like 3)
- NPRL3 (NPR3 like, GATOR1 complex subunit)
- ARHGAP12 (Rho GTPase activating protein 12)
- CLN3 (CLN3 lysosomal/endosomal transmembrane protein, battenin)
- NEU2 (neuraminidase 2)
- ZPBP (zona pellucida binding protein)
- CEP97 (centrosomal protein 97)
- LOXL1 (lysyl oxidase like 1)
- ZNHIT1 (zinc finger HIT-type containing 1)
- CEP68 (centrosomal protein 68)
- ZNF93 (zinc finger protein 93)
- GMFB (glia maturation factor beta)
- CDHR1 (cadherin related family member 1)
- BTF3P11 (basic transcription factor 3 pseudogene 11)
- ZRSR2 (zinc finger CCCH-type, RNA binding motif and serine/arginine rich 2)
- CFH (complement factor H)
- ASIC2 (acid sensing ion channel subunit 2)
- SH3BP5 (SH3 domain binding protein 5)
- ZP2 (zona pellucida glycoprotein 2)
- EMILIN1 (elastin microfibril interfacer 1)
- EP300 (EP300 lysine acetyltransferase)
- CAPN10 (calpain 10)
- GSDME (gasdermin E)
- CLCNKB (chloride voltage-gated channel Kb)
- HSP90B1 (heat shock protein 90 beta family member 1)
- PPFIBP2 (PPFIB scaffold protein 2)

Down-regulated or lower (39):
- ABCA5 (ATP binding cassette subfamily A member 5)
- ABCA6 (ATP binding cassette subfamily A member 6)
- ADAMTS7 (ADAM metallopeptidase with thrombospondin type 1 motif 7)
- AHNAK (AHNAK nucleoprotein)
- ANAPC13 (anaphase promoting complex subunit 13)
- ATP2B1 (ATPase plasma membrane Ca2+ transporting 1)
- B4GALT7 (beta-1,4-galactosyltransferase 7)
- BAHCC1 (BAH domain and coiled-coil containing 1)
- BHMT2 (betaine--homocysteine S-methyltransferase 2)
- BMP3 (bone morphogenetic protein 3)
- C6orf62 (chromosome 6 open reading frame 62)
- CAB39 (calcium binding protein 39)
- CARMIL1 (capping protein regulator and myosin 1 linker 1)
- CD3E (CD3 epsilon subunit of T-cell receptor complex)
- CDC42BPA (CDC42 binding protein kinase alpha)
- CDH3 (cadherin 3)
- CEP164 (centrosomal protein 164)
- CLINT1 (clathrin interactor 1)
- CMAS (cytidine monophosphate N-acetylneuraminic acid synthetase)
- DDX27 (DEAD-box helicase 27)
- DUSP1 (dual specificity phosphatase 1)
- DYRK1B (dual specificity tyrosine phosphorylation regulated kinase 1B)
- FAM120A (family with sequence similarity 120 member A)
- FGA (fibrinogen alpha chain)
- FHL2 (four and a half LIM domains 2)
- HNRNPL (heterogeneous nuclear ribonucleoprotein L)
- KIAA0319L (KIAA0319 like)
- LHCGR (luteinizing hormone/choriogonadotropin receptor)
- NCOA3 (nuclear receptor coactivator 3)
- NPAS2 (neuronal PAS domain protein 2)
- NRF1 (nuclear respiratory factor 1)
- NRXN2 (neurexin 2)
- RAB31 (RAB31, member RAS oncogene family)
- RBM23 (RNA binding motif protein 23)
- SZRD1 (SUZ RNA binding domain containing 1)
- TAF6 (TATA-box binding protein associated factor 6)
- TEAD3 (TEA domain transcription factor 3)
- VIPAS39 (VPS33B interacting protein, apical-basolateral polarity regulator, spe-39 homolog)
- WDR83OS (WD repeat domain 83 opposite strand)
